Organism: Mus musculus
Source: Enrichr library Gene Perturbations from GEO
Set type: genes differentially expressed after knockdown, knockout, mutation or overexpression of the named gene
Resource: http://www.ncbi.nlm.nih.gov/geo/

Up-regulated or higher (348):
2610042L04Rik, Aard, Abcc5, Acaa2, Acadm, Aco2, Acot9, Actg1, Actr2, Adissp, Adprh, Ahcy, Aifm1, Ak1, Ak2, Ak4, Akap12, Aldoa, Anapc5, Ap1s1, Ap2m1, Ap3b1, Apoe, Arf1, Arf5,
Arih2, Arl6ip1, Arpc3, Arpc4, Asns, Atf4, Atp5c1-ps, Atp5f1c, Atp5po, Atp6v0c, Atp6v0d1, Atxn10, Bcat1, Bcl3, Bex1, Bex4, Bmp4, Calcoco2, Capns1, Ccna2, Ccnb2, Ccnd3, Cct7, Cd9, Cdk1,
Chchd10, Chchd3, Ckb, Cltc, Cmtm7, Cndp2, Coro1c, Cox17, Cox7b, Cpt1a, Crtap, Csrp2, Cstf2, Cyc1, Cystm1, Ddah2, Ddx19b, Dnajb6, Dppa2, Dppa5a, Dsg2, Dusp9, Dynll1, Ebp, Eef1a1,
Eef2, Eif1, Eif1ax, Eif2s2, Eif2s3x, Eif3d, Eif4a2, Eif4ebp1, Elovl5, Eng, Epop, Fabp3, Fbxo15, Fdft1, Fdps, Fgd1, Fgf4, Fhl1, Fmr1nb, Fscn1, G3bp2, Gcsh, Gdi1, Gfer, Gjb3,
Gldc, Glo1, Gltp, Gm11353, Gm11847, Gm12693, Gm20362, Gm2889, Gm3724, Gm7367, Gnai3, Gnpda1, Gpi1, Grb2, Gsk3a, Gstp1, Gys1, H19, H2ac6, H2ax, H2az1, Hat1, Hdac2, Hdac6, Hibadh,
Hip1r, Hk1, Hmgb1, Hmgb3, Hmgn1, Hmgn2-ps1, Hprt1, Hspa8, Hspd1, Htra1, Huwe1, Idh1, Idh2, Idh3g, Ier2, Igf2bp1, Igf2bp2, Igfbp2, Itpk1, Jund, Kdelr3, Kdm3a, Kdm6a, Mpp1, Kif23,
Klf10, Klf4, Klf5, Lama1, Laptm5, Las1l, Lasp1, Ldha, Lrrc59, Maf1, Maged1, Mapk14, Marcksl1, Mcm2, Mcm3, Mcm4, Mcm5, Mdh2, Mfge8, Mlf2, Morf4l2, Mrfap1, Mt1, Mt2, Psap,
Mtch2, Mthfd2, Mtmr7, Mtx2, Mybl2, Nanog, Ndufb11, Ndufb5, Nek2, Nfatc2ip, Nfkbib, Nid2, Nomo1, Nono, Npm1, Nr0b1, Nsdhl, Nsf, Odc1, Pabpc1, Pcolce, Pdha1, Pdk3, Peg3, Pfkl,
Pfkp, Pgam1, Pgk1, Pgrmc1, Pja1, Pla2g1b, Plk3, Plp2, Pno1, Pola1, Polr2m, Pomp, Pou5f1, Ppdpf, Ppp1cc, Ppp2r5a, Praf2, Prdx4, Psat1, Psma4, Psma6, Psmd3, Psmd4, Psmd5, Psmd6,
Ptma, Ptms, Pura, Qdpr, Rab9, Rabac1, Rars1, Rbbp7, Rbm3, Rcn1, Rfx2, Rhox5, Rnasek, Rnf10, Rnf5, Rpl10, Rpl3, Rpl41, Rpl7, Rpl7a, Rps11, Rps17, Rps19, Rps4x, Rps6,
Rrm2, Rsl24d1, Rtraf, Scd1, Sdhd, Sf3b5, Sfr1, Spp1, Sin3a, Slc20a1, Slc25a20, Slc25a39, Slc25a4, Slc25a5, Slc2a3, Slc7a3, Smad7, Sms, Snhg6, Snrnp40, Snx3, Snx4, Snx6, Sod1, Sox13,
Sox2, Spg21, Sqle, Srsf2, Stmn1, Stmn2, Sumo3, Tagln2, Tars1, Tbx3, Tcea1, Tceal9, Tcl1, Tex19.1, Tfap2c, Tfcp2l1, Tfpi, Tgif1, Thumpd1, Timm17a, Timm17b, Timm23, Tle5, Tmem38b, Tmod3,
Tmsb10, Tmsb4x, Trap1a, Trim25, Trim28, Trp53, Tsc22d1, Tuba1c, Tuba3b, Tubb2a, Tubb3, Tubb3-ps1, Tubb5, Txn1, U2af1, Uba1, Ubb, Ube2s, Ubqln1, Ubqln2, Ubtf, Uchl1, Uhrf1, Ulk1, Ung,
Uqcr10, Uqcrb, Uqcrc2, Usp1, Usp10, Usp48, Usp9x, Utp3, Vbp1, Vps54, Wbp1, Wdr45, Wdr5, Wdr77, Wfdc2, Xlr3b, Xpnpep1, Ywhaz, Zfp42, Zfp706, Zfp960, Zic3, Zswim1

Down-regulated or lower (252):
Ifi27, Rac1, Gm10221, Cks1b, Hsp90ab1, Ruvbl2, Sox11, Txnrd1, Igf2, Rps27rt, Prl2c2, Ftl1-ps2, Gsto1, Rplp1, Gm4354, Rps16-ps2, Cct3, Pdk1, Rpl27a-ps4, Timp1, Pdhb, Cox7c, Clpp, Gm6570, Ahnak,
Wdr43, Emg1, Rps23, Rpl5, Nutf2, Prkcsh, Anp32b, Nav2, Rnf167, Grcc10, Rpl6, Slc7a7, Cdkn1c, Rpl34, Nnt, Plac8, Arpc2, Dlk1, Atp5mk, Adh5, Eif2s3y, Yap1, Ctbp2, Gnl3, Utp4,
Spats2, Bsg, Cdk2ap1, Tpi1, Rpl27a, Zfp281, Rps28, Apex1, Cog6, Gapdh, Lsm4, Gm10845, Rack1, Rpl8, Atp5if1, Gnai2, Dhrs7, Cdc20, Mid1, Rps10, Ccl2, Timeless, Cxcl1, Tpm1, Prpf8,
Fbln2, Ptch1, Rpsa-ps10, Rps18-ps6, Hnrnpm, Trh, Hmox1, Rpl28, Bcar1, Tmem131, Cox7a2, Tomm7, Rpl23a, Hdac1, Nup88, Rbmxl1, S100a4, Dstn, 5730408K05Rik, Lmna, Rplp0, Ctps1, Glrx3, Gabarap, Aimp2,
Mcl1, Hint1, Rps7, Rpl18, Krt8, Calm2, Plk2, Kansl2, Mrps18b, Dbi, Snrpd2, Srsf5, Grb10, Pim1, Akr1a1, Qars1, Sfmbt2, S100a6, Lamp1, Prdx1, Jtb, LOC674800, U90926, App, Hspe1,
BC094435, Slc3a2, Rps5, Ndufs6, Mmp14, Sf3a2, Gnas, Tagln, Exosc5, Itgb1, Marchf5, Gbx2, Anxa1, Wdr74, Erdr1x, Ifitm3, Dscaml1, Anxa11, Anxa2, Srrt, Nodal, Mapk6, Slc39a7, Prnp, Rps26,
Hypk, Rps3, Pla2g12a, Gm15772, Gja1, Cox6a1, Ly6a, Myl12b, Lsm7, Tsr1, Rpl36, Rps24, Nop10, Ccn2, Rpl10a, Rps2, Rpl13a, Nras, Ptprf, Rps27a, Gtf2i, Slc2a1, Elob, Eif3c, Arhgdib,
Glmp, Banf1, Ddx3y, Pnp, Dusp6, Lefty1, Ctsl, Tnpo2, Nucleolin, Tpt1, Erv4, Mdk, H3c2, Ina, Fth1, Col1a1, Brix1, Tgfb1i1, Phlda2, Snhg1, Dnmt3a, Zglp1, Ssrp1, Gart, Phc1,
Esd, Nisch, Prl2c3, Rpl19, Senp3, Bax, Csnk1g2, Snrpg, Thrap3, Rbbp4, Basp1, Tuba1b, Lrwd1, B2m, Laptm4a, Bgn, Lgals1, Cdc37, Ca2, Rela, Prmt1, Mrps21, Cpe, Cd99, Rrp1b,
Kpnb1, Chd4, Cd24a, Ybx1, Marveld1, Nt5dc2, Rpl37a, Rsrp1, Eif3k, Rps3a1, Acot1, GM19286, Epha2, Eno1b, Pmm1, Gga2, Hsd17b11, Tpp1, Rps15a, Pkm, Cd63, Prune1, S100a11, Sinhcaf, Sft2d1,
Psmb6, Lrrc58

Set: Hdac1 KO mouse GSE5583 sample 94
Study: GSE5583
